LJP006 HT29 24H-BI-2536-10
Homo sapiens, Enrichr library LINCS L1000 Chem Pert

Set type: genes differentially expressed after treatment with a drug or compound
Resource: https://clue.io/

Up-regulated or higher (159):
AACS, ABCA5, ABCB6, ACKR3, ADM, AKR1C1, ALDOC, AMDHD2, ARMCX1, ASMTL, ATF3, ATP1B3, BEX1, BNIP3L, CADM1, CALM1, CASP7, CCDC92, CCNG2, CD9, CDKN1A, CDKN1C, CIRBP, COL2A1, CORO1C,
CPB1, CREG1, CTSL, CTSV, CYBA, DAPK1, DDX3Y, DEGS1, DKK3, DNAJC6, DSP, DUSP1, DUSP14, EBP, EGR1, ELOVL5, FAM117A, FAM50A, FBXO2, FDFT1, FOS, FYN, FZD7, G6PD, GAS6,
GLS, GMPR, GOLGA8H, GPX4, GSN, GSTA4, GSTM3, H1-2, H2AC11, H2AC6, H2BC12, H2BC12L, H2BC4, H2BC5, H2BC6, H2BC7, H2BC8, H2BC9, H3C10, HERC5, HEXIM1, HOXC6, HSPA1A, IDH3G, IDI1,
IFI6, IFIT1, INSIG1, ISG15, ISG20, JAK1, JUP, KDM3A, KIF2C, KLK5, KRT14, KRT5, L1CAM, LAMP2, LGMN, LPIN1, LRP4, LSS, MAN1A1, MAP1LC3B, MAST2, MCOLN1, MFAP5, MPP1, MSMO1,
MTSS1, MYBL1, MYO1B, N4BP2L2, NDRG1, NEFL, NEU1, NOTCH1, NPC1, NPC2, NPTX2, OAT, OPTN, OSBPL3, PARP6, PELI1, PINK1, PLK2, PLPP3, PLXNA3, POR, PTTG1IP, RAB9A, RETSAT, RIOK3,
RPS4Y1, RPS6KA2, RRAGC, RSRP1, SAT1, SC5D, SCD, SEPTIN10, SERPINI1, SGK1, SLC25A4, SPTSSA, SQLE, STK3, STXBP1, SWAP70, SYNE3, TDRD7, TIMP3, TKTL1, TM7SF2, TMEM41B, TRAM1, TRIM29, TUBA1A,
TUBB2A, TUBB2B, TUBB3, UCHL1, VDAC1, VWA5A, WASHC4, WIPI1, YWHAZ

Down-regulated or lower (163):
METTL13, MPO, CD200, HSPB1, XIST, IGFBP4, MCM2, METTL1, CYP3A5, BCHE, POLE2, BRIX1, NHP2, HS3ST1, SYNCRIP, B4GALT5, ALOX5AP, MPZL2, TRBC1, RRP15, SORD, F5, DPYD, NME4, NETO2,
KRT18, SORL1, ATF5, ARHGDIB, CD58, THAP11, MTHFD1, PLAC8, PRKCA, TSPAN4, AQP3, MCTP1, UFC1, VCAN, CA2, SLC19A1, CFLAR, FXYD5, SRPRB, RAB25, PYCR1, GUCY1A1, NIP7, MCM5, TSEN2,
SERPINA1, DCTD, ABCE1, RNASE2, CRYZ, PLBD1, UTP25, SPRY2, ANXA10, CCDC86, S100A9, DLEU1, ACP6, EIF4B, DCTPP1, RAD51AP1, HLA-DQA1, SLC35F2, WDR12, SRM, SLC5A6, MTA1, WDR3, RARRES2, ADGRG6,
STEAP1, TSPAN6, S100P, EIF2S1, F12, TFPI2, ACTN1, MRPL9, FOXF1, STEAP3, TRMT11, TCERG1, TRIM14, LOC728855, TRIP6, ZWINT, PRKACB, GBP2, LYZ, GASK1B, KCNN4, ACSL5, SUV39H1, MRPL19, MCL1,
WSB2, DENND2D, MCM6, S100A8, HBB, MRPS35, EREG, CDK4, CLEC5A, GBP1, DKK1, NME1, ENC1, GAR1, MRPL3, C1R, NR2F6, PFAS, EMG1, TMEM109, UBE2E3, BMP4, TFR2, PTGS2, HDGF,
DPT, RAB20, GZMK, SRPX2, LMNB1, CXCL6, SLC25A37, MAP3K5, NOP16, GATM, IGKC, PLAT, GOLT1B, IGHM, MECOM, PON2, C1QBP, CXCL9, MMP9, CA12, ERH, ELOVL6, ADORA2B, MYC, ANXA1,
DPH2, GPR171, RPP40, EIF4E, SORBS2, LTF, TMEM176B, SNRPE, SRGN, ANP32A, KRT13, IFRD2, LOXL1
